Gene set: HD-specific Set Of Genes (Cluster 13) PMID28499347
Species: Mus musculus
Database: Enrichr library HDSigDB Mouse 2021
Study: PMID:28499347
Set type: gene signatures collected for Huntington's disease research
Resource: https://www.hdinhd.org/

Genes (19):
Actl9, Aldh1a7, Anxa8, Dapk2, Egfl8, Fbxl12, Fbxw9, Focad, Galnt12, Glrx, Glyat, Htr2c, Mlc1, Nxf3, Ppara, Qdpr, Stap2, Timmdc1, Zcchc9
